Riociguat
Homo sapiens, Enrichr library LINCS L1000 Chem Pert Consensus Sigs

Set type: genes differentially expressed after treatment with a drug or compound
Resource: https://maayanlab.cloud/sigcom-lincs/#/Download

Up-regulated or higher (246):
NUP58, EXOSC8, SET, HOPX, TYRP1, CLDN10, TARP, IL1RN, SLC1A3, CCDC6, CEACAM5, EAPP, MS4A4A, AGR2, CD69, DUSP5, TMEM14B, NUP37, RGS4, VWF, AQP4, CKS2, ATP5PD, CARMIL1, SERPINE2,
AK4, SLC12A2, CD200, GJA1, LST1, NRN1, GALNT6, NHERF1, ALOX5AP, TUBB2A, COXFA4, FAM107A, SPP1, POLE2, ITGAE, CCNE2, FKBP14, ANXA3, PRPF4, HSPA8, ATG3, SPRR3, SNX11, TBXA2R, RNASE1,
ZFP36L1, NDUFAB1, LY86, RGS1, LMO4, TSPAN5, CCNC, LCN2, ATP6V1G1, GATM, ESR1, MS4A3, PRIM1, GADD45B, JPT1, DIO2, HILPDA, KLK6, PTBP3, KLK10, AIF1, EHF, MRPS16, GALNT3, GFAP,
SMC2, REEP5, TFRC, CBR3, S100P, SORD, TRIM16, CST7, CD163, PLAT, SOX9, LGALS1, ERI2, PEG3, RAP2A, HBB, MAP7, MPO, CD300A, PSMD5, HSPD1, MMP9, CD53, GPM6A, S100A9,
TNFAIP3, GSTO1, RNASE6, TIMM9, POMP, MARCKSL1, LYZ, TEX10, DACH1, CAPZA2, SEC61G, TXN, PPIH, COX7B, MYB, FCGR2A, SORL1, TMPRSS4, DBI, LCP1, NDUFB5, MAPKAPK5, TCEAL1, IFITM1, RHOH,
NSDHL, PDE8B, VSNL1, PCLAF, BCL2A1, ESRP1, LSM5, ARHGDIB, DLD, CD52, PCNA, HEPH, CPA3, SERPINB5, IL20RA, FCER1G, C1QB, LAPTM5, FERMT1, LCK, PLGRKT, SUB1, SERPINB1, CXCL9, FABP7,
GBP1, EBP, CD44, CYCS, PEX11A, RBP1, CTSH, MS4A6A, TIPIN, MYLK, COL1A2, CDC42, BAALC, S100A8, SCD, MAX, ALDH3A1, MFHAS1, DUS4L, RAB11FIP1, TFF3, LSM1, DPYSL3, CSTA, NQO1,
CENPU, ENC1, ABCC5, TSC22D1, C1QA, CXCL8, PLBD1, TBC1D4, ABLIM1, DNAJC9, GRIA2, LTF, F3, RGCC, ATF3, POLR2H, S100A12, PBX1, CXCL11, SLC15A2, LMNB1, PHLDA1, PDK3, WFDC1, TM4SF1,
RARRES1, PI3, AOC1, MMP12, FPR1, NEBL, MNDA, FCGR3B, PDCD10, SLC2A3, SRGN, CYBB, NAMPT, ATP2C2, TACSTD2, GPM6B, RAD23B, MSMO1, GLUL, MMP11, FGF13, SAT1, IDO1, TOX3, MARCKS,
MRPL58, POLE3, GINS2, ARPC5L, CDS1, CEACAM6, RFC5, PLEK, MRPL13, TYROBP, EGLN3, SH3YL1, VBP1, CXCL10, SPARCL1, TPM4, GALNT12, ECM1, NR2F1, NMI, ZWINT

Down-regulated or lower (245):
ABAT, ABCA6, ACADVL, ACAN, ACTA1, ADCY9, ADGRG6, ADH1B, AKAP9, AKR1B1, AKR1C1, AKR1C2, AMDHD2, ANGPTL4, AOC3, AP3D1, APBB1IP, ARG2, ASS1, B4GALT5, BCAM, BPIFA1, C4BPA, CAPN2, CAV1,
CCDC86, CD40, CDC25B, CFD, CFH, CHRDL1, CHST2, CLEC3B, CNMD, CNPY3, COG7, COL16A1, COL9A1, COL9A2, COL9A3, COLEC12, CPM, CRLF1, CTBP2, CTSA, CXCL14, CXCL2, CYP1B1, DEGS1, DGCR2,
DLX2, DMD, DMPK, DPP4, DST, EEF1A2, EFHC1, EHBP1, EHD2, EHD3, EIF4G3, ENAH, EPS8L2, ERBB3, EXT1, FAM110B, FAM117A, FARP1, FBLN2, FBXO2, FHL1, FKBP11, FN1, FUT1, FZD2,
GADD45A, GAPDH, GAS2, GLS, GNAS, GNMT, GOLGA8H, GPER1, GPX4, GTF3C1, GULP1, HOOK2, HOXD1, HPN, ID1, IFIT1, IGFBP1, IGFBP3, IGFBP6, IKZF1, IL6R, INA, INHBA, INPP5A, ISG15,
ISYNA1, ITGA3, ITIH5, JCHAIN, KCNS3, KLC1, KLHL21, KRT7, LAMB3, LDOC1, LPCAT1, LTBP4, LY6E, MAGEA12, MAGEA3, MAGEA6, MAOA, MBOAT7, MCOLN1, MEST, MET, MGLL, MIA, MICAL1, MME,
MN1, MOGS, MVP, MX1, MX2, MYH10, MYOF, NBPF10, NECTIN3, NFIC, NINL, NIT1, NKX2-1, NOTCH2, NOTCH2NLA, NPIPA1, NR3C1, NVL, NXN, OXA1L, PACSIN2, PAFAH1B1, PAPSS2, PBX3, PCDH9,
PCOLCE2, PDE4DIP, PDGFRL, PDK4, PEG10, PER3, PFKM, PGRMC2, PIEZO2, PIK3CD, PINK1, PLCG2, PLD3, PLEC, PLEKHM1, PLXNB2, PLXND1, PMM2, POLR2I, PON3, POSTN, PPFIBP2, PPP1R1A, PRKCZ, PTN,
PXDN, RABAC1, RBP4, REC8, RELB, RERE, RTN2, RUNX1T1, RXRA, SERTAD2, SFTPA2, SFTPB, SFTPC, SIK3, SLC22A1, SLC34A2, SLC35E2B, SLC38A4, SLC4A4, SLC75A1, SLIT2, SMC1A, SNAI2, SOX11, SPINK1,
SRGAP2, SRM, SST, ST3GAL5, ST6GAL1, SYT17, TACC2, TBCB, TENT4A, TES, TFPI2, TGFBR3, THBS3, TLN1, TLR4, TMED9, TMPRSS3, TNFRSF10B, TNFRSF1A, TNNC2, TNNI2, TNS1, TPPP3, TRAPPC3, TRIO,
TRO, TRPM4, TSPYL5, TUBA1A, TUT4, UCHL1, USP9X, VGF, VKORC1, WDR13, WDR19, WDR26, WFDC2, WNK1, WNT5B, XAF1, YBX3, ZCCHC24, ZDHHC11, ZNF638
